# PPP1R16B

Organism: Homo sapiens
Source: Harmonizome dataset LINCS L1000 CMAP CRISPR Knockout Consensus Signatures
Set type: gene perturbation
Association: gene-gene associations by differential expression of gene A following perturbation of gene B
Measurement: gene expression by L1000 assay

protein phosphatase 1, regulatory subunit 16B. The protein encoded by this gene is membrane-associated and contains five ankyrin repeats, a protein phosphatase-1-interacting domain, and a carboxy-terminal CAAX box domain. Synthesis of the encoded protein is inhibited by transforming growth factor beta-1. The protein may bind to the membrane through its CAAX box domain and may act as a signaling molecule through interaction with protein phosphatase-1. Alternatively spliced transcript variants encoding different isoforms have been identified in this gene.[provided by RefSeq, Feb 2010] (NCBI Entrez Gene Database, 26051)

Increased expression (248):
KRT18, SIRT3, IARS2, MET, RPS4Y1, TM4SF1, H1-0, SORL1, TBX3, GNG11, GOLGA8A, SFRP1, PDGFC, CUX1, PHACTR2, NIBAN1, CD55, IL7R, HMOX1, ABHD4, ZFP36L1, CTNNAL1, SIK1, ZBTB18, LY6E,
NOTCH2, EGR1, ATXN7, DRAM1, CREBBP, SERPINA1, AUTS2, MYBL1, FGG, LYZ, DHRS2, TGFBI, PRKCZ, MMP7, CRISP3, TBL1X, DKK1, LGALS3, APLP2, DCBLD2, SLC7A8, PPM1H, KLK11, IL6ST, DYNLL1,
GLS, CST3, CYP4B1, TFPI2, MAGEA3, F5, LPIN2, SMAD7, GAREM1, SLC30A1, LSM5, SRSF11, BST2, S100A11, APOB, NDE1, ACSL5, LYST, CPS1, KMT5B, BASP1, SLC19A2, ZBTB16, TIMP1, C4BPA,
HSPA1A, CPA3, TRIM22, FLRT3, ARID4B, CEP170, RABEP2, TOB2, PLXNB2, TYMS, RCOR1, UBP1, TLE4, COMT, CKS2, TGIF1, BAZ2B, IFRD1, TPSAB1, VTCN1, WWC3, PPP3CA, SECISBP2L, EIF1AY, SCAF4,
AGR2, TFF3, CD151, ZBTB35, PGGHG, TACSTD2, LBH, STIP1, DHCR24, CAMKK2, NOTCH2NLA, RNF11, SCAF11, OGT, TENT5A, CTSB, QSOX1, ZCCHC14, IRS1, GALNT2, DYNC1LI2, POR, PIK3R1, FOLR1, SQLE,
GZMB, PKN2, NFATC3, OSBPL9, IL1RN, SMARCA1, TRIP12, DOCK9, DVL1, HSPH1, BDNF, TGFBR3, ANXA3, SMARCC2, CRTC3, UBR4, MTF2, NEAT1, SLC24A3, SLC2A3, ARL6IP1, ACSL1, MICAL2, GADD45B, SRC,
MED13, CLU, BTG1, SERPINE2, WAPL, GNA11, MID1IP1, MAST2, CFB, VEGFC, IGHMBP2, SIAH2, DNAJB14, OGA, NRGN, G0S2, CFD, SPOP, GLUL, ANKRD28, COBL, KANK1, TNFRSF10B, EDRF1, NPTX1,
RASA4, FLNA, SLC35A3, PCNA, STC2, AHSG, CEP350, KLF10, CYP2B6, NCOA2, EML4, ADIPOR2, LEPROT, CADM1, AGRN, ITK, PSPC1, UAP1, CYTH1, PRF1, CSF3R, ANKRD11, CITED2, PPBP, PF4,
ALOX5, C1S, CTSA, MTUS1, CDK13, HMG20A, BTF3P11, IL32, DYRK1A, TAF1D, NUMA1, TSPYL1, SIRT1, HACD2, YES1, H2BC5, PRRC2C, NUP58, MED17, ELF5, RAB5B, TMPRSS2, USP33, USP4, AADAC,
NKX3-1, PSCA, MBTPS1, BRD1, MAP1LC3B, LSS, MYC, ANPEP, NPC1, YTHDF3, S100A12, CTSE, DLG1, ABCF3, TSC22D1, CPD, NADK, NPTN, TBL1XR1, PNISR, ELAPOR1, WDTC1, CD82

Decreased expression (249):
CHP1, FCGBP, TNFSF10, S100A7, FAR2, CD14, GRB7, CASP10, CA2, TDO2, PLA2G2A, TMSB15A, MEF2C, CXCL14, MS4A6A, SNX10, RADX, NVL, PRUNE2, CEP15, HILPDA, RCAN2, FRZB, PLP1, POSTN,
THBS1, RNASE6, MEN1, OXA1L, PTGER4, CAMK2N1, F2RL1, NES, PCK1, UGT2B17, COG7, GMFG, CYB561, GAL, BPHL, CASP1, ACTG2, KCTD12, BHLHE41, CCNB1IP1, THBS2, CDC42, INSM1, FRS2, H1-2,
SSR3, TMEM45A, FXYD6, ANOS1, BBOX1, MUC2, SDC1, PRPS1, MRPS10, C14orf132, FCGR2A, ACKR3, ZIC1, CETN2, ENOPH1, LCP2, MFAP2, ADH1B, BAMBI, TUBB2B, TWIST1, TIMP3, PI3, VSIG4, MUC4,
MMP10, PDLIM3, CALML5, BAALC, TMEM176B, INA, SCN3A, LAMA4, MS4A12, NKX2-1, FABP7, IDH2, MS4A4A, ABCG2, ACOX2, ANGPT2, CTNND1, EVI2A, PLN, CLCA4, SERPINF1, MAN1C1, NCAM1, GIMAP6, TSPAN12,
XIC, CCR2, ARHGDIB, FASN, GLO1, ASPN, MAGEH1, KHDRBS3, HTRA1, ZNF589, ANGPTL2, PCSK1N, FCGR2B, CTSK, CBR3, TERT, CALML3, PAPSS2, OLFML2A, PDE4B, SNCAIP, NEBL, SLC6A8, QRSL1, S100A9,
C1QBP, PCSK1, PLXDC1, CREBL2, NDUFA9, ADORA2B, GAP43, MXRA5, TOR1A, PBX3, C1orf54, ARMCX1, SPON1, LGALS9, DMAC2L, SATB2, S100B, HEY1, COXFA4L2, RTN1, KLF4, NMB, LAPTM5, LEFTY1, CRABP1,
TUBB2A, GIMAP4, PMP2, CLCA1, ZEB1, L1TD1, ECM2, SERPINB4, DHDDS, SOX11, MMP1, TDP2, SERPINB9, NEK3, MAP2K6, NDUFB7, CD93, RGS10, ZC2HC1A, PGAP3, PIMREG, UBE2J1, ACOT13, ZNF395, SLC2A5,
SLC25A6, TCTA, APLP1, ID3, PCOLCE2, TPD52, CA4, ARHGAP15, MLF1, DOK5, GPRC5B, TCEAL2, BMP7, PTPRZ1, RARRES1, BEX4, VWA5A, NT5DC2, SEMA6A, ZG16, SCRG1, DLEU1, AKR1A1, COL3A1, LYPD3,
NEFH, CCRL2, PRIM1, FLT1, PTPRO, ACTA2, F2R, PTHLH, LPAR6, CD200, RTN2, ALDH3B2, RIOX2, RXYLT1, TMEM176A, ADAT1, EGR2, AP3M2, TRIM36, STMN2, ARMCX6, NRN1, EMX2, GPR37, SLC3A1,
EAF2, CKAP4, EGLN3, APLNR, CD300A, VSNL1, SPA17, NUDT15, LOC283683, GJA1, DEPP1, SUB1, SRSF6, SPARCL1, RNASE1, DNTT, NRCAM, GUCY1B1, PCCB, MEOX2, SLC25A14, RIMS3, STARD5, IL13RA2

Link: https://ncbi.nlm.nih.gov/gene/26051
